Organism: Homo sapiens
Source: Enrichr library LINCS L1000 Chem Pert
Set type: genes differentially expressed after treatment with a drug or compound
Resource: https://clue.io/

Up-regulated or higher (96):
ACTL7A, AKR1C3, APMAP, BRD3OS, CAPG, CDC14B, CEP76, CERK, COL4A3, CPD, DEPTOR, DTX2, DYNLT3, EID1, ENDOU, ENPP1, EPHX2, FAM149B1, FBXO7, FBXO9, FERMT2, GMDS, HACL2, HMGA2, HNRNPH2,
HTR3A, HTR5A, HUNK, HUS1, IFT122, IGF1R, IGFALS, IGHM, ITCH, ITGA8, ITSN1, JMJD7, KAT8, KATNA1, KBTBD2, KCNK5, KIAA0894, KLHL9, KRIT1, LAMP2, LTBR, MLEC, MVB12B, NEMP1, NFKBIB,
NPDC1, NPEPL1, NPRL3, NPTN, NR0B2, OGT, OR10J1, PDE4DIP, PHKA1, PKLR, PLCE1, PLEKHH3, PPP1R12B, PPP1R13L, PPP2R5D, PRAF2, PROM1, PRPF18, PSG3, PSORS1C2, REEP4, RETSAT, RPA1, RREB1, SOS2,
SOX11, SPICE1, TAFAZZIN, TAPBPL, TBC1D1, TCP11L1, TJAP1, TNFAIP8, TXNRD1, ULK2, USP15, WASHC3, WNT7A, WSB2, WWC2, YRDC, ZNF148, ZNF329, ZNF362, ZNF407, ZNF493

Down-regulated or lower (26):
ABHD5, ADCY2, AKR1C1, AP3S2, ARID1A, ARID5B, ARPP19, ASAP3, ATP4A, BABAM2, BEND5, BEX4, CCR2, CD33, DMAC2, GPRASP3, L1TD1, RMC1, ZNF783, ZNF79, ZNF862, ZNHIT2, ZNHIT6, ZPBP, ZSCAN12,
ZYX

Set: CPC002 HA1E 6H-ciglitazone-10.0
